# CPC006 HA1E 24H-BRD-K52075040-44.4

Organism: Homo sapiens
Source: Enrichr library LINCS L1000 Chem Pert
Set type: genes differentially expressed after treatment with a drug or compound
Resource: https://clue.io/

Up-regulated or higher (215):
A2M, A4GALT, ABCA1, ABI2, ACAN, ACO2, ACTG1, ACTN1, ADAMTS7, ADAMTSL3, ADCYAP1, AHCYL2, AKAP1, AKAP8L, AKAP9, AKR1C2, ANKMY1, ANKRD17, ANP32A, AP2S1, APEH, APOE, APOO, ARHGEF3, ARHGEF6,
ARID1A, ASPN, ASRGL1, ATP13A1, AURKA, AURKB, BARX1, BAZ2A, BFSP2, BMP15, BMP7, BSPRY, CA4, CACNA1D, CACNA1G, CAPRIN1, CASP1, CAV2, CBX3, CCL25, CCND2, CCR3, CCR9, CCT8, CD44,
CD7, CDH3, CDHR1, CDK4, CDV3, CEP104, CFH, CGGBP1, CHMP4A, CLOCK, CMC2, CNTNAP2, COL1A1, COL4A3, CPNE6, CRKL, CT62, CTF1, CXCL9, CYP46A1, DCSTAMP, DDX28, DDX31, DICER1, DIXDC1,
DPM2, DPYSL3, DR1, DSTNP2, DYRK2, EDA, EDEM3, EED, EFNB2, EI24, ERLIN1, ESR1, ESS2, EZH2, FAM107A, FAM234B, FASN, FN1, FNBP1, FOSL2, FOXC2, FUT1, GADD45A, GAPDH, GATA1,
GFAP, GFI1, GLRX3, GMPPA, GRIK2, GSC2, GSN, GTF2E2, HAUS5, HDAC6, HFE, HIC2, HIGD1B, HIGD2A, HK2, HLF, HNF4G, HOXA11, HSP90B1, HSPB1, HSPH1, IGHM, IL12A, IL16, IMPG1,
INVS, JAK1, JAK3, JAKMIP2, KAZALD1, KDM4A, KIAA0319, KIF5C, KLF3-AS1, KLHL26, KMO, KRT5, KXD1, LAP3, LILRB3, LOXL1, MAP2K2, MAP4K5, MAST2, MEIS3P1, MELK, MIS18A, MPC2, MPIG6B, MRPS12,
MT1G, MTMR7, NBR1, NCR3, NPEPL1, NR0B1, NR0B2, NREP, OXSR1, P4HA2, PAXBP1, PCM1, PDE3B, PENK, PHGDH, PKP3, PMAIP1, PMM2, PNOC, POU4F2, POU5F1B, PPP1R9A, PRPF18, PSMB5, PTGES,
PTK2B, PTMA, PTPRF, RASGRP2, REG1CP, RETREG2, RFC2, RHOV, RNF34, ROBO3, SLC19A4P, SNCA, SOWAHC, SPICE1, SYNGR3, SYNRG, TAF4, TAPBPL, TBC1D1, TCP11L1, TFPI, TJAP1, TNK2, TRIM13, UBE2C,
UBE3B, UBQLN2, URI1, UTP25, VAMP2, VWA7, WASHC3, YME1L1, ZKSCAN5, ZNF33B, ZNF586, ZNF821, ZNF83, ZWINT, ZXDB

Down-regulated or lower (222):
ABCE1 ACAA2 ACAT2 ACOX1 ACVR1 ADAM17 ADAM18 ADCY2 ADM ADO ADSS2 AGXT AICDA AKR1C1 AKT1 ALDH3B1 ALDH6A1 ANAPC5 ANKRD13C-DT ANKRD49 AP3D1 APAF1 APBB2 API5 APPBP2
ARHGEF17 ASB1 ASMT ASS1 ATG2B ATP6V0A2 ATP6V1D ATP8A1 ATXN2L AXIN1 B9D2 BAIAP3 BBLN BBS4 BCAT1 BCL6 BCLAF1 BLVRA BMP1 BTN3A1 BTRC C14orf93 C22orf31 C2CD2 CADM4
CALD1 CALR CAPNS1 CAPRIN1 CBLB CCDC92 CCL18 CD164 CD28 CD36 CD40 CD55 CD7 CD86 CDC16 CDC20 CDC25A CDK12 CDK2 CDKL5 CDKN2D CES3 CHL1 CHRNA3 CHRNA4
CHRNE CIZ1 CLEC5A CLINT1 CLTCL1 CMKLR1 CNTNAP1 COASY COCH COL4A3 COL5A1 COLEC11 COPB2 COPE COPZ1 COX7A2 CPNE3 CPNE6 CRK CRNN CRYBB1 CSE1L CSGALNACT2 CSNK2A1 CSPG4
CTAG2 CTDP1 CTDSP1 CTNNA1 CYSLTR2 DACH1 DAG1 DAXX DCK DDX3X DEGS1 DFFB DIAPH2-AS1 DICER1 DNAJC1 DNAJC22 DNPH1 DOCK6 DRAP1 DRD1 DUSP3 DYNLL1 EEF1D EGFR EID1
EIF3M ELAVL4 ELMO1 ELOC ENOPH1 EPS8L2 ERP44 EVA1B EXOSC4 EYA2 FBN1 FEV FTSJ1 FXYD7 GAB2 GET1 GGA1 GM2A GMIP GMNN GNAI3 GOLPH3 GRK3 GTF2A1 GUK1
GULP1 H2BC5 HEBP1 HIKESHI HLF HLTF HMGCS1 HNRNPL ID4 IDH3G IFT122 IGF2R IGFALS JMJD6 KDSR KIAA0509 KIFBP LINC01565 LPCAT4 LRRC41 LSR MAPKAPK2 MFNG NENF NGRN
NIBAN1 NOS2 NOTCH1 NOTCH2 NPEPL1 NUP133 NUS1P3 OPLAH OXCT1 PHC1 PIGB PKLR PLXND1 POP4 PRKACA PSME1 PTPRC PXN RADX REEP4 RPA1 RPL39L RREB1 SLC5A6 SLITRK2
SNX6 SPAG7 SSBP2 STAT5B SUGCT TAFAZZIN TALDO1 TENT4A TGFBR2 TJP1 TMED10 TP53BP1 TRIM2 TRMO TSPAN3 WASF3 WDR83OS WNT7A WSB2 XBP1 ZC2HC1C ZSCAN16
